Set: CPC014 ASC 24H-hy-11004-10.0
Species: Homo sapiens
Database: Enrichr library LINCS L1000 Chem Pert
Set type: genes differentially expressed after treatment with a drug or compound
Resource: https://clue.io/

Up-regulated or higher (34):
- ALDH3B1 (aldehyde dehydrogenase 3 family member B1)
- AMN (amnion associated transmembrane protein)
- AP2S1 (adaptor related protein complex 2 subunit sigma 1)
- CALY (calcyon neuron specific vesicular protein)
- CAPN3 (calpain 3)
- CCNC (cyclin C)
- CHML (CHM like Rab escort protein)
- CORO1A (coronin 1A)
- CPNE6 (copine 6)
- GJD2 (gap junction protein delta 2)
- GM2A (ganglioside GM2 activator)
- GPATCH8 (G-patch domain containing 8)
- GTF2E2 (general transcription factor IIE subunit 2)
- HHLA1 (HHLA1 neighbor of OC90)
- HSPA1L (heat shock protein family A (Hsp70) member 1 like)
- IFNGR1 (interferon gamma receptor 1)
- IL17RC (interleukin 17 receptor C)
- IQGAP1 (IQ motif containing GTPase activating protein 1)
- KRT84 (keratin 84)
- MPP3 (MAGUK p55 scaffold protein 3)
- NPR2 (natriuretic peptide receptor 2)
- NR2E3 (nuclear receptor subfamily 2 group E member 3)
- NRXN2 (neurexin 2)
- NRXN3 (neurexin 3)
- PATJ (PATJ crumbs cell polarity complex component)
- POU3F2 (POU class 3 homeobox 2)
- PVR (PVR cell adhesion molecule)
- QPCT (glutaminyl-peptide cyclotransferase)
- SNX13 (sorting nexin 13)
- TRAF5 (TNF receptor associated factor 5)
- VPS72 (vacuolar protein sorting 72 homolog)
- WNT7A (Wnt family member 7A)
- WSB2 (WD repeat and SOCS box containing 2)
- ZNF451 (zinc finger protein 451)

Down-regulated or lower (58):
BAHCC1, CES3, FOXG1, CHD9, STAT5B, EPAS1, SH3BP5, ARHGAP28, CD33, ITGA5, CD69, CENPC, KIF5C, ANAPC5, BAD, ITGA6, FAM13A, ESRRA, CDC14B, CYP4A11, CHMP6, LDAH, BOP1, APEH, PPP2R3C,
ASMT, DICER1, CDK19, CALML5, ZC2HC1C, RFC2, BBS4, HNRNPUL2, RBM6, IARS2, CPNE6, FUT1, DAPK3, ATP5PB, EFCAB11, IFNA2, CDKN1B, REX1BD, CHN2, EML3, OPLAH, BMP3, CHIC2, MYL9, NUCB2,
TIMM17B, HFE, LAGE3, FAM149B1, GRN, CRY2, YJU2, CNIH1
